Gene set: AB-09-JN93_0.01uM
Species: Homo sapiens
Database: Harmonizome dataset NIBR DRUG-seq U2OS MoA Box Gene Expression Profiles
Description: Dose=0.01uM (Novartis)
Set type: drug perturbation
Association: gene-drug perturbation associations by differential expression of gene following drug perturbation
Measurement: gene expression by RNA-seq

Increased expression (69):
- LGALS1 (galectin 1)
- RPL30 (ribosomal protein L30)
- RPL35 (ribosomal protein L35)
- RPS5 (ribosomal protein S5)
- UBC (ubiquitin C)
- RPS14 (ribosomal protein S14)
- RPL28 (ribosomal protein L28)
- RPL18A (ribosomal protein L18a)
- RPS3 (ribosomal protein S3)
- C12orf57 (chromosome 12 open reading frame 57)
- NME1-NME2 (NME1-NME2 readthrough)
- PSMB6 (proteasome 20S subunit beta 6)
- TMEM258 (transmembrane protein 258)
- RPS19 (ribosomal protein S19)
- RPL36 (ribosomal protein L36)
- C19orf33 (chromosome 19 open reading frame 33)
- RPL8 (ribosomal protein L8)
- NDUFA11 (NADH:ubiquinone oxidoreductase subunit A11)
- JPT1 (Jupiter microtubule associated homolog 1)
- RPL5 (ribosomal protein L5)
- UPP1 (uridine phosphorylase 1)
- UXT (ubiquitously expressed prefoldin like chaperone)
- NNMT (nicotinamide N-methyltransferase)
- RPL10A (ribosomal protein L10a)
- ETV2 (ETS variant transcription factor 2)
- NDUFS6 (NADH:ubiquinone oxidoreductase subunit S6)
- RPS9 (ribosomal protein S9)
- NENF (neudesin neurotrophic factor)
- FES (FES proto-oncogene, tyrosine kinase)
- RPS15 (ribosomal protein S15)
- CENPX (centromere protein X)
- MZT2B (mitotic spindle organizing protein 2B)
- MRPL41 (mitochondrial ribosomal protein L41)
- RUVBL2 (RuvB like AAA ATPase 2)
- RPL11 (ribosomal protein L11)
- FAU (FAU ubiquitin like and ribosomal protein S30 fusion)
- GPX4 (glutathione peroxidase 4)
- NDUFA3 (NADH:ubiquinone oxidoreductase subunit A3)
- SMDT1 (single-pass membrane protein with aspartate rich tail 1)
- NDUFB7 (NADH:ubiquinone oxidoreductase subunit B7)
- TIMM10 (translocase of inner mitochondrial membrane 10)
- NDUFS7 (NADH:ubiquinone oxidoreductase core subunit S7)
- RPL13A (ribosomal protein L13a)
- COX5B (cytochrome c oxidase subunit 5B)
- SNRPD2 (small nuclear ribonucleoprotein D2 polypeptide)
- BUB1B-PAK6 (BUB1B-PAK6 readthrough)
- PSMA7 (proteasome 20S subunit alpha 7)
- RPL15 (ribosomal protein L15)
- NME1 (NME/NM23 nucleoside diphosphate kinase 1)
- KRT18 (keratin 18)
- PHPT1 (phosphohistidine phosphatase 1)
- FTL (ferritin light chain)
- S100A9 (S100 calcium binding protein A9)
- NDUFB11 (NADH:ubiquinone oxidoreductase subunit B11)
- RPL18 (ribosomal protein L18)
- LAMTOR4 (late endosomal/lysosomal adaptor, MAPK and MTOR activator 4)
- POLR2J (RNA polymerase II subunit J)
- GPX1 (glutathione peroxidase 1)
- NDUFB9 (NADH:ubiquinone oxidoreductase subunit B9)
- BLVRB (biliverdin reductase B)
- NDUFA2 (NADH:ubiquinone oxidoreductase subunit A2)
- CISD3 (CDGSH iron sulfur domain 3)
- CORO7-PAM16 (CORO7-PAM16 readthrough)
- NDUFA13 (NADH:ubiquinone oxidoreductase subunit A13)
- LSM7 (LSM7 homolog, U6 small nuclear RNA and mRNA degradation associated)
- DDTL (D-dopachrome tautomerase like)
- S100A6 (S100 calcium binding protein A6)
- RPSA (ribosomal protein SA)
- PITX1 (paired like homeodomain 1)

Decreased expression (4):
- SPTSSA (serine palmitoyltransferase small subunit A)
- SARAF (store-operated calcium entry associated regulatory factor)
- COX11 (cytochrome c oxidase copper chaperone COX11)
- MICAL3 (microtubule associated monooxygenase, calponin and LIM domain containing 3)
